NEUROD4
Homo sapiens, CM4AI KOLF21J CRISPRi Gene Perturbation Atlas, Harmonizome

Up-regulated genes (230):
AANAT, ABCA9, AFG3L2, AGAP2, AGBL4, ALDOB, ALG10, ANKRD44, ANKRD55, APOBEC4, APOL6, ARK2N, ARSH, ASTL, ASZ1, ATP4B, ATRNL1, AVPR1A, B4GALT6, BCLAF3, BEND2, BEND4, BHLHA9, BIRC3, BMP3,
C11orf91, C15orf62, C19orf85, C22orf31, C2orf66, C6, C8G, CABP5, CBLN2, CCDC78, CCL17, CCR3, CES4A, CHRM1, CIDEC, CITED1, CKM, CLCA2, CLCNKB, COL20A1, COL4A3, COX7A1, CREBL2, CRTC1, CRYGA,
CTXND1, CXorf58, CYP4B1, DAO, DCAF1, DDB2, DDX53, DNAH10, DNAJC21, DPF3, ELAVL4, EMP2, ENTPD3, EPHB3, F7, FHIT, FOXC1, FOXN3, FOXR1, FUT3, FXYD6, GARIN1A, GDPD5, GJA9, GOLGA6L4,
GOLGA8H, GOLGA8N, GOLGA8T, GP1BB, GPR37L1, GPR50, GREB1, GUCY1A1, H1-3, H2AX, H3-7, H4C12, H4C14, HCRTR2, HES2, HK3, HPR, HPX, HUS1, ID4, IFIT1B, IL32, IL36G, IL40, KAZALD1,
KCNA5, KCNA6, KIAA1210, KLK2, KRTAP13-4, KRTAP5-11, LAMB3, LCN12, LIPC, LIPJ, LMX1B, LOC122526780, LONP2, LONRF3, LRRC43, LRRC72, LY96, LYNX1, MAGEB3, MAIP1, MARF1, MEIG1, MEIOSIN, MEIS1, MPIG6B,
MRLN, MSC, MSR1, MUC6, MYO1D, NAA11, NES, NMRK2, NPFF, NPIPB9, NPY1R, NUDT18, NXNL1, OLFM4, OR2A1, OR51I2, OR56A4, OR5V1, OR9Q1, OTOA, OTOP2, OVOL3, PDE6C, PDYN, PDZD9,
PIEZO1, PLAAT2, PLCG1, PODXL, POF1B, PPP1CB, PPP4R1, PRH2, PRM1, PROC, PROZ, PTH, R3HCC1L, RAB40AL, RAPGEF4, RBMS3, RD3, REM1, RGS9, RIF1, S100A5, SCGB1A1, SELPLG, SEMA3G, SIGLEC9,
SIGLECL1, SLC12A6, SLC25A52, SLC30A10, SLC31A2, SLC35C1, SLFN14, SMIM31, SMPD3, SOX9, SPATA3, SPEM1, SPHKAP, SPINK13, SPTY2D1, SRMS, SRPK3, SS18L1, STK25, SUV39H2, TAF9B, TAGLN, TBC1D21, TBL1XR1, TBPL2,
TBX21, TCAP, TERB1, THOC1, THRA, TIFAB, TIGIT, TMEM225B, TMEM238L, TMEM259, TMEM31, TMEM87B, TOPAZ1, TRAF3IP3, TRIM4, TRPM5, TSPAN32, TTC22, TXNDC8, USP37, VIT, WFDC9, WNT10B, YAE1, YJEFN3,
ZNF235, ZNF431, ZNF556, ZNF579, ZNF728
